Organism: Homo sapiens
Source: Enrichr library RNAseq Automatic GEO Signatures Human
Set type: genes differentially expressed between conditions of a GEO RNA-seq study

Up-regulated or higher (250):
A1CF, ABCB1, ABCC3, ABCC6, ACVR1B, ADAM28, ADCY5, AFP, AGMAT, AGR2, AKR1C3, ALDH1A1, ALDH1A3, ALDH3A2, ANK3, ANKS4B, ANXA4, ARFGEF3, ARHGAP23, ARHGEF10L, ASRGL1, ATP2A3, ATP9A, B3GNT3, B4GALNT3,
BACE1, BCAS1, BCL3, BHLHE41, BMF, BTG2, C2orf72, C5, CA12, CAMK2N1, CAMSAP3, CBX6, CCDC198, CCDC92, CDH17, CDH6, CDHR2, CDHR5, CDX2, CEBPA, CEMIP2, CEND1, CGN, CGNL1, CLMN,
CLU, CPE, CREB3L1, CREB3L2, CROT, CX3CL1, CYFIP2, CYP2B6, CYP2S1, DACT2, DAPK1, DCUN1D3, DDC, DHCR24, DHRS7, DPP4, DSCAML1, ELF3, EML4, ENTPD5, EPB41L4B, EPCAM, ERBB2, ERBB3, ERC1,
F5, FAM222A, FCGBP, FCGRT, FGFR3, FKBP9, FMO5, FMR1, FNBP1L, FNIP2, FOXA1, FOXP4, FRAS1, FRAT2, FYCO1, GOLM1, GRAMD1B, GRK5, HMGCS2, HNF1A, HR, HS3ST5, HTRA1, IGFBP3, IHH,
ITGA1, JAKMIP2, KALRN, KAT2B, KCNAB2, KIF12, LAMC1, LFNG, LGALS2, LGALS3, LGALS8, LLGL2, LRP1, MAL2, MAN1A1, MANSC1, MAP7, MCF2L, MEP1A, MEX3C, MFSD6, MINK1, MKRN1, MMP11, MORF4L1,
MPZL3, MUC13, MYO15B, NACC2, NBEAL2, NCMAP, NCR3LG1, NECTIN1, NEURL1B, NFIA, NHERF1, NHSL1, NIPAL1, NMNAT2, NOL4L, NPTXR, NQO1, NR0B2, NT5E, OAS1, P4HTM, PACS2, PARM1, PBLD, PCDH1,
PCSK5, PCSK9, PDXDC1, PDZK1, PER2, PHLPP2, PIK3R3, PKD2, PKDCC, PKP2, PLAGL2, PLIN4, PLSCR4, PLXNB1, PLXND1, PPFIBP2, PRAME, PRKAB2, PRODH2, PROS1, PRR15, PTPRJ, QPRT, RAB11FIP1, RAB37,
RAP1GAP, RAP1GAP2, RBM20, RET, RFLNA, RHOBTB1, RIN2, RNASE4, RNF145, RNF157, ROR2, RUSF1, SCIN, SDC3, SEC24A, SEMA4G, SETD7, SGCB, SGK2, SH3BP5, SH3D19, SH3RF2, SHISA2, SIRPA, SLC22A23,
SLC27A2, SLC29A4, SLC36A1, SLC37A1, SLC43A2, SLC4A4, SLC6A19, SLCO2A1, SMOC1, SNCG, SORBS1, SORL1, SOWAHA, SPDEF, SPINT1, SPOCK2, SPRY4, SRD5A3, STX3, STX6, SYT11, TBC1D9, TDRD7, TECPR2, TESC,
TFF1, TFF2, TFF3, TGFBR3, TMX4, TOX3, TPRG1L, TRIM6-TRIM34, TSPAN8, TTC22, TUBA1A, UGT8, USH1C, VIL1, VPS4B, VSTM2L, VWA5B1, WWP1, ZDHHC8BP, ZNF362, ZNF367, ZNF468, ZNF618, ZSWIM5, ZSWIM9

Down-regulated or lower (250):
SCO1, PRDX1, NTN4, FHL3, MAFF, HOXA1, USP46, EBNA1BP2, SPTB, AMOTL2, FOXL1, PLTP, TTPAL, VGF, MED10, GTF3C2, PCGF3, CCN1, GFPT2, ICMT, NCBP3, OIP5, NEMP2, MYH15, NIP7,
FABP5, UNG, PCED1B, ILK, EXOSC6, SLAIN2, PGAM1, CDCP1, CCNB1IP1, PDLIM7, STC2, IMPDH2, SPCS3, HPDL, NOP10, KHSRPP1, GAL, IL11, LAT, SEMA3C, DPYSL3, STMN3, ADPRHL1, KIF20A, HYOU1,
GPRC5A, GABRP, KCTD5, CCDC124, STX2, ARFGAP2, XTBD1, FGF2, GPN3, C4orf46, SLC39A6, ACTG1, EPAS1, ZNF771, NABP2, PGRMC2, RRM2, MYBL1, CAV1, F2RL1, CD44, KMT5A, BLTP2, PTPRN, PDP1,
LSM14A, PRKAR2A, UNC13A, GEM, ASB1, VMA21, CFAP20, CHMP7, ANKRD33B, PTPN11, MIEN1, CH17-472G23.2, ALYREF, SENP2, SHC1, SMG5, JAG1, SPDL1, LSM14B, NCAPH, MRPL36, PRNP, ARG2, TAP2, LRRK1,
GAR1, MLPH, SPRED3, ABHD12B, CLDN4, PEA15, DPP8, MYEOV, CALB1, TDG, LYAR, PPTC7, ANGPTL4, TNFRSF12A, ARPC1A, FMC1, FSTL3, AMIGO2, LBH, H3-3B, B3GALT6, IFRD1, NUP58, XRCC4, EAF1,
ATP2A2, TPM1, LIMK1, PODXL, SERPINB5, CAV2, LHX1, ISG15, PTP4A2, ADI1, UBE2R2, HNRNPAB, ARL6IP6, CDCA4, PEX19, ANKRD1, WWTR1, MACROH2A1, HHLA1, TXNRD1, NAA30, CLTB, PSMD2, TNFRSF11B, NUP50,
CSRP1, TMEM158, SLC30A7, TGFB2, MEF2A, PTMA, RBMS1, S100A4, PHB1, CMTM3, SBDSP1, KRT7, RANBP1, TRIO, LOXL2, PKM, MYADM, SZRD1, MFAP1, PRR11, TNFSF9, PTHLH, MAGEF1, ANXA2, AEBP1,
PABIR2, PDGFC, IL7R, GULP1, SNHG32, SH2D5, LSM1, TEX261, SBDS, WNT9A, PAWR, ERI3, ERI1, CATSPERZ, ELOVL5, CHRAC1, GADD45B, SLC44A3-AS1, DPYD, VAPA, SKAP2, PRSS23, EFNB3, GPSM3, UBASH3B,
DAZAP1, PAQR3, FKBP4, PIGW, CLEC2L, ELK3, SCGB3A2, GOLGA7B, C13orf42, PLAU, LDHA, MTDH, VCL, MT2A, FOSL2, SYNPO, CNNM4, C11orf68, IL31RA, AZIN1, PMP22, H2AJ, CYP27C1, ETS1, CD70,
EMP1, TPBG, ANLN, PHLDA2, MTHFD2L, RPRD1B, CACNG6, CDO1, PID1, RCN1, FSTL1, DPM3, MAPK14, BHLHE40, RPS27A, ZDHHC20, DNER, CARMIL2, SLCO4A1, GSTCD, MRGBP, EXTL3, TMEM109, CRIM1, CKS1B

Gene list: Caov2 Ovarian Taz Silencing GSE133664 1
Study: GSE133664
